Organism: Homo sapiens
Source: Enrichr library LINCS L1000 Chem Pert Consensus Sigs
Set type: genes differentially expressed after treatment with a drug or compound
Resource: https://maayanlab.cloud/sigcom-lincs/#/Download

Up-regulated or higher (250):
LAMP5, SMC1A, CCNB1, MMP2, VPS4B, AGPAT5, FRMD4B, MFAP5, ZFHX4, CCNE2, POLG2, NUSAP1, DLAT, TAX1BP3, CCT3, PUF60, HMGN3, USP7, E2F2, S100A4, THBS2, SERPINB9, PCLAF, INTS13, CRIP1,
SASH1, HOXC6, RUNX1, PIK3C2B, PLAAT3, CD93, NDUFV2, SLC12A2, KRT7, ETNK1, SNRPE, EGR1, HSPA4L, CHORDC1, LAP3, CILP, FGB, AP5M1, MN1, FASTKD3, AGT, BOP1, PTBP2, OSR2, PKP2,
TIMM17A, MRPL19, MT1E, KLK6, TCF4, AADAC, SPON2, STRAP, TMEM70, GAB2, LSM5, MT1X, EEF1A2, EIF5B, CFH, MT1M, NDUFAF4, TAF9, CAV1, FILIP1L, KCTD9, LIMS1, GNAI1, FDX1, LPL,
F2RL1, NID1, CERS2, GPRC5A, FLT3, TM4SF4, MXRA5, CARD10, ANXA5, RAPGEF5, ZBED2, MICU2, STIP1, SLIRP, FGFR1, BICD2, IMP4, CDO1, CD320, CDC20, MAOB, VPS72, FUT1, SLC20A1, AMIGO2,
PRRG1, C2CD5, COL10A1, BCAR3, ENPP2, TIMM9, PTS, HOXA10, KLK10, CASP2, CHIC2, ASPM, INHBB, GAS6, MT1HL1, SEC14L1, CPT1A, CDKN2A, ASPN, TYMS, PSMC6, RIOX2, CA2, UBE2S, SLC39A14,
MT1H, PRDX2, GAL, FADS3, MT2A, HDGF, KRT8, SFPQ, ALOX15B, EEF1D, DSE, EIF2S3, PTGIS, PCSK5, KIF14, KLK5, CALHM2, PBK, BAG2, HOXB2, SPINK1, C3, IGFBP5, SLC38A1, AMOTL2,
FKBP5, COMP, UTP11, WASF1, PSMA3, AEBP1, AREG, CXCL2, APOD, NNMT, MCL1, SLC33A1, ATAD2, CANT1, EFEMP1, LY6E, GC, SLC30A1, SIRT3, RNH1, PRMT3, PDGFRL, CD200, JPT1, CFD,
ELOC, PPP2R1B, IGF1, UGT2B4, SERPINB4, CD55, POLR3G, HELLS, F13A1, ADAMTS5, ADIRF, UBE2G1, SLCO4A1, SERPINB5, FGFBP1, MTUS1, RAB29, OPN3, CDC25A, MT1F, ASS1, TCP1, RECQL, NSG1, PPARG,
HOXC10, PPL, FGL1, ZNF706, SCNN1A, TUBB4A, CDKN2C, KPNA2, CCDC86, LACTB2, FABP5, SLC16A1, IDH3A, MRPL13, IGFBP6, RABGGTB, TIMP1, MT1G, CXCL14, DNA2, PTGER3, FABP4, MYRF, NAT1, HACD2,
SPRR2B, SLC19A2, POLE2, RBM6, TMSB15A, LAMC2, DUSP7, DMAC2L, TAGLN, FGA, ZW10, DPYSL2, SERPINE1, SPRR1B, BGN, KRT18, HSD11B1, ACAT1, CCDC69, MRPS35, MOB4, NMU, CAV2, HNRNPD, PWP1

Down-regulated or lower (247):
ACP5, ADD3, AKT3, ALDOC, ALOX5AP, AMT, ANXA6, AP3M2, APOBEC3A, APOBEC3B, APOBEC3G, ARG1, ARHGAP22, ATF3, ATP2B1, ATP8A1, AUTS2, AZGP1, BASP1, BCL2A1, BEX1, BHLHE40, BPI, BSCL2, BTN2A2,
BTN3A1, BTN3A2, BTN3A3, C3AR1, C5AR1, CAMP, CAPN3, CASC3, CBX7, CCL5, CCNB2, CCNG1, CD300A, CD40, CD52, CD59, CD69, CD83, CDH1, CDH3, CDKN1A, CEACAM6, CEACAM8, CETN2, CFDP1,
CHL1, CHMP3, CKAP4, CLC, CLCN3, CLEC7A, COG7, CPA3, CRISP3, CST7, CXADR, CYBB, CYP1B1, CYP27A1, CYP4B1, DDAH1, DDIT4, DEFA4, DIAPH2, DLK1, DMXL2, DNAJC12, DUSP2, EFHC2, EHF,
ELF5, ENO2, ENPP4, EPHX1, FABP7, FAM171A1, FCGBP, FCGR3B, FCN1, FGGY, FGR, FOSL2, FPR1, FPR3, FXYD3, FYB1, GABRP, GADD45A, GALC, GALNS, GALNT12, GCA, GNAS, GNG11, GPNMB,
GPR65, GRIA2, GSAP, GYPC, GZMA, HMOX1, HNMT, ID4, IDI1, IFT122, IKBKE, IL2RG, IL7R, INSM1, ITGA4, ITGAM, ITK, JAG1, JCHAIN, KDM3A, KRCC1, LAMP3, LAPTM4B, LCN2, LGMN,
LGR5, LIMCH1, LPAR6, LSP1, LTF, LXN, LY75, LY96, LYPD1, LYST, MAP1B, MAP1LC3B, MARCKS, MB, MGAM, MLF1, MLPH, MMP12, MMP8, MNDA, MPO, MS4A1, MS4A3, MSMB, MSMO1,
MXI1, MYBL1, MYLIP, NDRG2, NEU1, NKG7, NMRK1, NPC2, NPL, NQO1, NUPR1, OGFRL1, OLFM4, ORAI3, P2RY13, P4HA1, PACSIN3, PADI2, PAK1, PARP8, PCSK1, PDK1, PDZK1IP1, PGLYRP1, PHGDH,
PKIG, PLAT, PLAUR, PLEKHB1, PLPP3, POFUT2, PPM1H, PPOX, PRG2, PRKACB, PROM1, PRUNE2, PTP4A1, PTPRK, PTX3, QDPR, QPCT, RAB13, RAB27A, RAB5B, RARRES1, RBL2, RCN1, RGS1, RHOBTB3,
RNASE3, RNASE6, RNF167, ROBO1, S100A12, S100P, SAMSN1, SCD, SELENBP1, SELL, SERPINI1, SLC15A2, SLC16A4, SLC22A4, SLC25A14, SLC2A10, SLC2A3, SLC44A4, SLC4A4, SLC5A6, SMARCA2, SORBS2, SREBF2, STC1, STUB1,
TACSTD2, TARBP1, TBC1D4, TCN1, TENT5A, TLR1, TLR4, TMED3, TMEM158, TMEM231, TMEM47, TNFSF10, TOX3, TREM1, TRIB2, TRIM44, TSC22D1, TTC3, TUBA1A, WLS, YPEL5, ZIC1

Gene list: Tolnaftate
